# MGS1053 Murine C2C12 myotube 3h diff v 0h diff GSE16992

Organism: Mus musculus
Source: Enrichr library SysMyo Muscle Gene Sets
Set type: genes differentially expressed in disease samples or models against controls
Resource: http://sys-myo.rhcloud.com/

Up-regulated or higher (6):
Serpine1, Gpr176, Swap70, Klhl40, Timp3, Cavin4

Study: GSE16992
